# 7-aminocephalosporanic acid-3258

Organism: Homo sapiens
Source: Harmonizome dataset CMAP Signatures of Differentially Expressed Genes for Small Molecules
Set type: small molecule perturbation
Association: gene-small molecule associations by differential expression of gene following small molecule perturbation
Measurement: gene expression by microarray

Increased expression (99):
ANPEP, AP1S1, APLP2, ARC, ARHGAP4, BCR, C1orf54, CACNA1H, CD52, CDK14, CHKB, CHRNB2, CLGN, COL5A2, CRIP1, CSTF2T, CYP4B1, DCAF15, DMTN, DOCK9, ECE1, EGFL7, EPYC, FAM30A, FBXL2,
FKBP8, FLJ21369, FLT4, FOXRED2, FSHB, GAB1, GABBR2, GBP1, GGT1, GIT1, GPR176, GSTT4, H1-0, HHLA1, HK2, HOMER3, ICOSLG, KIAA0319L, KLF3, LSP1, LTBP4, MAPK11, MDM4, MOCS1, MST1,
NBEAL2, NBL1, NEDD9, NPM3, NUCB1, PAIP2B, PALM, PCDHB3, PCSK7, PDAP1, PDCD2, PEX5, PGAM2, PIP5K1A, PLPPR2, PLTP, POLR2A, PRKAR1B, PTN, PTPN11, PTPRS, RASL11B, REM1, RHEB, RPS4Y1,
SCAND2P, SIAH1, SIDT2, SLC17A2, SLC35E2A, SPTBN5, SPTLC3, SREBF1, STK16, STK3, TAF1C, TLE2, TNFAIP2, TP53I11, TRIO, TUBA3C, UBOX5, WHRN, YIPF4, ZNF324, ZNF589, ZNF639, ZNF696, ZYX

Decreased expression (98):
ABHD18, ACADSB, ACSF2, ADGRG2, AGPAT3, ALPK1, ARRB1, ASB8, B3GALT4, BBC3, BMP4, CACNA2D2, CALCOCO1, CATSPERZ, CCNO, CCZ1B, CRYBB2P1, DCAF13, DIP2A, DNAJC3, EFNA3, EIF2S3, EPB41L5, EPPK1, ERCC2,
EXD3, FAM131A, FAM169A, FBXW12, FBXW4P1, GATC, GINS4, GNA14, GTF2H3, GUSBP3, H4C1, H4C6, HAUS2, HIRA, HOOK1, ITPKB, KLK5, LDAF1, LYRM9, MAPKBP1, MBTD1, MED18, MGC12488, MTCL1, MVP,
NEAT1, NOCT, NOD1, NPTX1, OR12D2, OR7E156P, PCDHA9, PGBD5, PIGN, PLEKHF1, POM121, PRAMEF11, PTK6, RALGPS2, RIN1, RNF122, RWDD3, SCD5, SCN1B, SHARPIN, SIX1, SLC22A4, SLC67A1-AS, SPRYD7, SUZ12P1,
TDRD1, TEAD1, TH, TIPRL, TMA16, TMEM209, TOM1, TPCN1, TRMT2B, UBQLN4, USP36, VASH1, VASH2, VGF, WDR76, WLS, XRCC2, ZNF160, ZNF350, ZNF430, ZNF652, ZNF669, ZNF701
